# RFLNB

Organism: Homo sapiens
Source: CM4AI KOLF21J CRISPRi Gene Perturbation Atlas, Harmonizome

Up-regulated genes (235):
SPOCK1, SULT1C3, MUC6, NUGGC, C7orf33, THEMIS, C9orf57, CLDN19, SIX6, AMER3, KIAA1217, OSR2, CEBPB, ACE2, BLOC1S2, SLC27A4, TPSB2, NR0B1, GSTT2, H3C14, ZNF705A, PLCH2, NPC1L1, FSCN2, MMS22L,
WDR97, ADGRA1, TMEM52B, PDCL, NPY1R, REL, INHBB, NUPR1, CLEC4D, MPL, CATIP, MAJIN, ZC3H11B, SHCBP1L, IL4, TMEM275, FPR1, FOXL1, CNTN6, CAPSL, KCNK15, TPSD1, AVPR1A, CCDC198, PPDPFL,
TCEAL7, NKX2-5, CCDC87, ATP5F1C, MRPL44, C20orf202, DNASE2B, OR5A1, AUH, ZNF350, HBM, TSPO2, ZAR1, SLC5A7, OR9K2, CREB3L3, PROP1, LEUTX, ABCA13, LAPTM5, GADD45G, PXT1, MPPED1, CTSF, ZIM2,
HAUS2, SIVA1, OR2L2, SAMD4B, XPNPEP2, PGAM4, OTUD6A, CLEC4C, PNOC, PIK3R6, ASPDH, NPY4R2, PRKCSH, RPH3AL, SERPINB3, GAL, ERAP2, TTI1, PAX8, PCARE, IFT70A, ACO2, MS4A12, UGT2B4, PAGE4,
TRPM5, SLC2A2, NLRP5, POF1B, FAM187B, TRIP12, CLEC4F, TEX12, JADE2, NDNF, ATOH7, COMTD1, GPR151, RHOXF2, THSD8, GCC2, DEFB135, DLX2, ZNF143, WNT2, TAS2R43, ACKR2, ALG6, BHLHA9, ERICH3,
VOPP1, GOLGA8M, GSTA1, TTBK2, ZC2HC1B, HOXD11, CXCR6, LIX1, IL9R, ALOX5AP, STAC2, HGD, ESAM, CHRND, TRHDE, MEIOSIN, SERPINB2, SERTM2, SEC22A, HAS1, UGT8, NMUR2, SON, SIGLECL1, ZAP70,
TPBGL, FCN1, WDFY4, CIDEB, STXBP1, DDX53, PNMA5, MYOC, SCN2B, INSRR, LIPT2, TMEM191B, GIMAP4, HES7, CLU, B3GNT8, PBX3, MYL11, SLC34A3, ZBTB42, SLC2A7, RS1, APOA2, EDN2, COX6A2,
HK3, DOK4, GHRHR, EIF4G3, APOA5, FAM81B, CRHBP, SULT2A1, CERKL, BTNL3, CA4, GRHPR, SKOR1, TMPRSS13, MEP1A, F2RL2, AMZ2, OR51I2, STING1, CTSD, STARD4, NCKAP5, ZNF831, C11orf24, AKNAD1,
FAM177B, LMX1B, ZNF347, MYH8, PNCK, PNMA6F, OR2V2, RGPD2, OR10G3, MT1M, ELAC1, C8orf48, PCDHGA3, MYO1G, TSPYL6, SYCP1, TCP1, ANXA2, PAGE2B, SPATA31A6, CACNG3, COL17A1, CSAG1, AREG, SLC2A5,
C10orf105, SBSN, HELT, RAB44, OR13A1, CD3G, PHF13, CPA5, RIMBP2, PGM5
